Organism: Homo sapiens
Source: Enrichr library Sciplex Drug Perturbation Signatures 2025
Set type: genes differentially expressed after treatment with a drug or compound
Resource: https://jaspar.elixir.no/

Up-regulated or higher (499):
CORO1C, NMT2, NOS1AP, IQUB, EML4, FAM117B, DENND2C, SLC60A2, PRKN, KLHL29, NEK1, WSCD1, SUFU, RASAL2, KDM5B, GSN, RPS6KA5, POGZ, SPATA17, AOPEP, SRRM3, APLP2, FBXL20, RALA, SERP1,
ARL13B, TENM1, CEP85L, ZCCHC14, CLEC16A, TESK2, AZIN2, CFAP299, SAP130, CLYBL, EPB41L5, STT3B, DNAJB1, NPL, ZFP90, TRIM66, GFPT2, FER, KDM4B, CCDC148, ERO1B, HSPG2, DNAH3, TASP1, OSBPL9,
CPM, TYW1, PIK3C2A, DNAH14, STX12, STK24, RBM47, TRPC1, HACD2, SSBP3, ARMH1, TNFRSF10B, ZNF248, WDR47, GOLGB1, MGST3, AGTPBP1, PDLIM5, STK17A, CTSB, SERTAD2, COL26A1, MTM1, MCF2L2, PACSIN2,
UPF3B, KATNIP, PITRM1, TBC1D32, ZFYVE28, NLK, EPPK1, PKP2, KLHL8, FBXW7, MAP2K1, MLEC, AKAP13, KANK2, DMD, CEP70, BAIAP2L1, SAMTOR, PRKCI, UFD1, HDAC1, CTNNA1, TYW1B, SLC27A1, CBFA2T2,
HIVEP3, CEP104, ERN1, CRADD, ABCA7, WWOX, ARHGAP9, UNC13B, CNNM2, BBS9, TMEM41B, TMEM260, GOLM2, TM7SF2, PPFIA1, RAD9A, TP63, PLEKHH2, INSIG1, PHF21A, TNIK, GPR137C, PPARD, HS2ST1, SND1,
NCEH1, RALGAPA2, ZNF277, SRPK2, TMEM65, ZCCHC17, TBC1D19, KIF3B, XPR1, HELB, CFAP44, COPG2, WDR70, UBE4A, VPS53, ZCCHC7, KIAA1958, RANBP10, GALM, MARCHF8, NCKAP5L, ATP2B1, MICU1, ABHD3, RSU1,
SCLT1, NPC1, CLASP2, DHTKD1, GRK5, EML6, ST6GALNAC3, TBCE, AAMDC, PTEN, SBF2, GIPC1, CEP112, OLA1, EDA, SERGEF, GLCCI1, FGD4, ARIH1, SPAST, TTBK2, USP20, CCSER2, SORBS1, INVS,
CAMTA1, TECPR1, ABTB2, RAD51B, PCBP3, COL23A1, ZSWIM6, SLC8B1, TMCO1, LAMP2, PI4KA, SYNE2, CAMK1D, ZDHHC19, MAGI3, RBBP6, ABHD2, UGGT2, FARP2, CREB3L1, CDK19, MYLK3, AKT3, ACOT7, CPEB4,
PDE6D, MAML3, RERE, UBR3, SIRAL2, CLIC4, UBL4A, PHC2, ATP6AP2, ZKSCAN1, SLC45A4, MRTFA, MLF1, SESN3, CLSTN1, BLTP2, BICDL1, WDR59, ELL2, ANKRD13A, MROH1, FKBP5, ZKSCAN5, SESN2, RALY,
RNGTT, ABCD3, TAF12, CALU, EVI5, CALN1, AK1, PLIN5, PARP16, H2BC5, HYCC1, AP3S1, PEAK1, INTS6, STIM2, B3GALNT2, H2AC6, SIPA1L3, ASAP1, SERINC5, UNC13A, GLE1, PLCG2, CLU, GLS2,
CLTCL1, SLC13A3, CAMSAP2, OSBPL6, RAB3B, SERPINB9, YPEL1, CCDC32, EEA1, MACO1, TUBA1A, CDK7, LYPLAL1, SPTAN1, TEAD1, SLC23A1, ATP1B2, HERC1, GATAD2B, EXT1, ZFAND3, PPP3CA, ENSA, DALRD3, CFAP221,
KCNC3, WIPI1, USP9X, TUSC3, HIP1, ALS2, CAPN7, ARL8B, CALR, FAM184A, BCAS3, TXNDC16, LMTK3, PNPLA8, KDM7A, ACSL3, SCAPER, TP53BP1, LUZP1, EXPH5, POLR2A, USP49, PMEL, RFX2, RABGAP1L,
RNF34, RTN2, ATP2B4, FRYL, NIPAL3, EFR3B, HOMER2, ARRDC4, SERPINE1, RSRP1, CD46, PPCDC, SRGAP2, NES, SH2D4B, CRISPLD2, NEK7, VPS8, STK4, PIGN, ODF2, PPP1R13B, UBE2H, ASAP3, ARL15,
TMEM120B, ITSN1, OCA2, XPO6, POLN, FN1, ACSBG1, PPP1R21, ACAP2, MARCHF2, KCNAB1, SNAP29, ZBTB20, GFOD1, SKIC3, SERAC1, APBB2, GCNT2, GIPR, CATSPERG, WDPCP, PPP1R3A, ACAD10, KIDINS220, BAIAP2,
SDCCAG8, TANC2, ZNF431, KLHL24, MEGF9, RHPN2, ARHGEF3, TAOK3, TMEM131L, GPR155, SNX29, DNAJC1, WDFY2, JPT1, PRKD2, CTTNBP2NL, TBC1D16, RNF38, COL1A1, SH3PXD2B, FAM168A, TANGO2, RNF138, FRMD5, DGCR2,
TRAPPC9, RNFT2, FOXO3, ITPR2, SLC39A9, HELQ, ANO10, SLC38A9, SFTPA2, LMBR1, SWI5, CDKN1C, CLIP2, FAM117A, ZNF367, VDAC2, GPD1L, LRBA, BCKDHB, TSPAN5, RTF1, ICAM1, KRTAP11-1, PLD3, GNG7,
JARID2, DOCK4, TSPAN9, TNRC6B, MPP2, VCL, CCS, ELAPOR2, FMNL2, SMAD6, MPZL1, TMEM164, SLC25A42, ZNF487, IL6ST, ATP6V1D, SQSTM1, H3C12, MAPK1, ADARB1, NBEAL1, FGD6, PBX3, DNM3, ATXN1,
MYH14, DHRS2, KIF1B, ACYP2, GMDS, DMAP1, RNF11, PPM1E, PBX4, PLPP1, MYCBP2, RAPGEF2, EXTL3, NSMCE2, GYS1, ACVR2A, H4C8, CREB3L2, MFSD12, HEATR5B, POLH, AHCYL2, OTUD7A, MAN1A1, RYR1,
RPS6KA2, GRIN2D, RAB11FIP1, R3HDM1, L2HGDH, ALPK3, PTPN1, RYBP, MTR, EXOC6B, TPCN1, SSBP2, TEX2, CYRIA, TUBA1C, RALGPS1, MAP7, ARHGAP26, TET3, TAFA2, SWT1, SPIDR, ARMC9, DAAM1, STAT3,
CASK, ERC1, CYTH3, SPAG9, DNAI4, CSMD1, CCNYL1, PTGES2, IQGAP1, TOM1L2, STIM1, BST2, CBR4, QTMAN, DNM1, FBXL2, GIT2, ULK4, SASH1, LIMA1, MAPK8, RABGAP1, DOCK9, ZNF440

Down-regulated or lower (500):
GAB2, EIF4B, SERBP1, NFIA, STAT5B, ANK3, WRN, CBFA2T3, TTC27, RBM39, SLC1A5, LIN9, IGF2BP1, GPBP1L1, USP34, PRRC2A, SUSD1, PTGES3, SFPQ, HNRNPU, HECTD1, XRCC2, NF1, TNKS, MLXIP,
USP47, WAC, ENOSF1, PIP5K1B, SQLE, SMCHD1, MACC1, GALNT5, CUX1, PSMA1, BRCA1, UBE2K, TFPI, POLE2, PCDH9, ADGRV1, PPIL2, GAPDH, CSDE1, LDLR, SMARCA4, LRCH3, ENPP3, STEAP1B, NSRP1,
DIAPH1, EDARADD, AGO2, NUP210, MAP3K20, ZEB2, SETD2, TPX2, IGF2BP2, SHPRH, MAML2, ZNF609, HIVEP1, YIF1B, CLASP1, ANK1, FGF13, SET, FYCO1, GART, ETV6, HIPK2, PICALM, KLHDC10, CHD4,
PACS1, CNTNAP2, DDX56, SCAND3, TRIM56, GNAQ, LYN, PRKDC, MTHFR, SIK3, RNF217, CSE1L, UNC13D, ACACA, CYRIB, CPED1, ZDHHC14, SUCLG2, USP15, PSMD5, HEATR1, GSE1, EPC1, ITCH, ANKRD11,
BAZ1A, TOP2A, ST3GAL2, ABCC1, SLC25A21, RPS8, THRB, ACTN4, DYRK1A, ZNF638, ATXN2, DENND4C, HSP90AA1, POTEF, CAPZA1, UBE2E1, CLIC1, PRKCB, ALDH1A2, TTC17, TLK1, EEF2, TUBB, TTC28, EIF4G1,
NFE2L2, PIP4K2A, YWHAE, YARS1, IARS1, PRRC2C, UBE2D3, STAG2, FAM13A, AGPS, MEF2C, CDK6, TMEM245, SMC4, NUP155, ZC3HAV1, NUP153, SKA2, NAA25, ARID1B, HSP90AB1, DRC8, CAB39, LATS1, IMMP2L,
NMU, ARHGAP24, SAMD4A, MKI67, CCAR1, PPP2R5C, ATXN7L1, COMMD1, BIRC6, HSPD1, PHKB, NR3C1, MED15, PA2G4, SENP6, MAP3K5, HSPA9, RREB1, GNPDA1, AGPAT3, NAP1L1, AGAP1, PKN2, NUSAP1, ARHGAP6,
HMBOX1, PPP1R12A, MCAM, DENND1A, PPP2R2A, TAOK1, PCSK6, MBD5, LIMS1, SATB2, PTH2R, KDM3B, USP7, ERBIN, CUL5, CMBL, TRAP1, TTC7B, PEX14, USP32, CFLAR, RBBP4, ITGA5, LIN28B, NSD1,
TAPBP, FBXO42, NCOR1, HDLBP, ASH2L, TIAM2, HNRNPUL1, ST6GAL1, ESYT2, GBE1, SCARB1, AP2B1, KMT2E, TCERG1, SRSF4, WSB1, MDN1, IMMT, KMT2A, RSF1, VPS13B, PRAME, CLIP1, PARD3B, STAT5A,
CCDC91, VIM, RPLP2, LRP12, BAZ1B, CENPF, PTPN7, DNPEP, DNAJC11, FANCD2, ASH1L, P2RX1, SLC38A1, TMEM209, RAPGEF1, IPO7, GNGT1, ESRRB, MKLN1, GABRG3, MCM4, TMBIM6, RHAG, EIF4G3, ETFA,
ARID2, FOXK2, MACF1, ARFGEF2, TMC6, ST8SIA6, RPL15, SMARCC1, TRPM7, FBXL13, SCMH1, COMT, ZMYND8, BLTP3A, RPS6KA3, MED13L, CCNY, TFRC, GTF2IRD1, CFH, ZNF207, NCAM2, SUMF2, SGMS1, ATP13A3,
RPLP0, PABPC1, SLTM, TPR, ETF1, SACK1A, DNAJC7, FHIT, GCN1, KCNQ5, ARID1A, SRRM2, ANP32B, BRIP1, DARS1, NIPBL, MCPH1, MSN, KIF2A, PDS5A, CHD9, HBG1, SLC7A11, METTL15, ANAPC16,
TLN1, ADAMTS3, NUDT3, ANAPC5, KNL1, SH2B3, HBG2, STRN3, CTBP2, CFAP161, MUSK, NSD2, ATP2A2, CRKL, CDC27, NBAS, GTF2I, ENO1, PTBP2, TAF1, RCL1, BCL2L13, RHD, ABCC4, FAM178B,
SON, ASPM, NPLOC4, NUCKS1, PDSS2, ADAMTS14, TASOR2, PIK3CB, TIMP1, EIF2S3, ASXL2, MYO1D, HSPA5, ZMYM4, NUP214, PDIA6, MEIS2, LRRC8B, DNAJC5, NPRL3, TRRAP, OGT, PRRC2B, BPTF, CERS6,
SLC6A8, THOC2, ADNP, CTDSPL2, ANTXR2, SEC31A, ZFPM2, PPP4R1, SLCO2B1, SCFD2, BCAT1, GAPVD1, ARID3A, ARHGAP21, TRIM44, SLMAP, PTBP3, E2F3, RPS3, CDKAL1, RBMX, HNRNPD, HADHA, USP3, MARCHF6,
HS3ST3A1, DEK, DOCK8, CSNK2A2, TET1, PPP6R3, FOXP1, YES1, FERMT3, PMEPA1, GOLPH3, MBNL1, MED13, FAF1, CDC42BPA, MRTO4, DDI2, RHOH, ECPAS, EPRS1, LARP1, ACSM3, SCD, SREBF2, HIC2,
BRAF, MYO18B, RIPOR3, EIF3A, SLC16A1, NFATC2IP, CTCF, UBE3C, TFR2, STXBP5, SMIM44, LRIF1, JMJD1C, MTDH, AKAP9, MRPS18B, NPEPPS, UBR5, ANKRD17, PRP4K, ABL2, VAPA, AHI1, RHOBTB3, SLC25A13,
WASF2, PRKCA, RICTOR, CARD11, PPP1R9B, BCL2L1, KPNA6, NIBAN1, UBE2L3, PCM1, NCOA3, PUM2, KDM2A, CRPPA, UBA2, KIF20B, PRPF40A, AMBRA1, BTBD7, RORA, PUM1, SLC6A6, PHF19, SAMSN1, CASS4,
SBNO1, GOLGA4, ZNF562, CDK17, KIF13A, CUL1, MSI2, DSG2, HNRNPR, RAB31, SLC7A1, DIP2B, TBL1XR1, SLC3A2, URB1, CHST11, SMAD3, RPL37A, EPC2, NCKAP1, FANCA, PDE3B, RBM15, CNST, FAM193A,
FTL, SEMA3A, BAZ2B, HEPH, SLC25A37, RPL7L1, AIG1, IGF2BP3, MARCHF3, NUFIP2, TBL1X, FNDC3B, MYB, KANSL1, TPM4, PUS7, PHACTR4, TCF12, KPNB1, QKI, UBE4B, MTHFD1L, SNX9, VWDE, FDPS

Gene list: K562 QUISINOSTAT 10NM 24H
